Gene set: BRD-K74486276_-666_A375_6.0_h_10.0_um
Species: Homo sapiens
Database: Harmonizome dataset LINCS L1000 CMAP Signatures of Differentially Expressed Genes for Small Molecules
Set type: small molecule perturbation
Association: gene-small molecule associations by differential expression of gene following small molecule perturbation
Measurement: gene expression by L1000 assay

Increased expression (72):
1060P11.3, ADGRE5, ADGRF5, ADGRG6, ADIRF, AKR1C3, AKT3, ALDH1A3, ALOX5AP, ANXA1, ANXA4, APOD, AQP1, ARHGAP29, BTG1, CAV1, CAV2, CCN2, CCNG2, CD24, CD59, CDH1, CEP15, CKLF, CRABP1,
CRABP2, CSRP1, CYP1B1, DDX17, DPYSL2, DYRK3, FABP4, FZD6, GPRC5A, H1-2, HPGD, HSD17B6, IL1B, INHBB, ISG15, KRT7, LGALS1, LMCD1, LMO3, MCAM, METRN, MGP, MINDY1, MLPH, MX1,
MYO1B, NLGN4X, PLIN2, PLS1, PNMA2, PRSS3, PSMB9, RCAN1, RHOB, S100A4, SCGB2A2, SERPINA3, SLC27A3, SMAD3, SNCA, TCTA, TFRC, TMBIM1, TPD52L1, TSC22D1, TUBB2B, XIST

Decreased expression (22):
AKAP8, C1S, CLU, CRTC3, DLK1, DNAJC2, DNTTIP2, EGFR, FBN2, FLRT2, HMG20B, KCTD5, KLHL21, MAGEA3, MAGEA6, MCL1, PLTP, RGS1, SET, SLC1A3, SLC52A2, SPON1
